Organism: Homo sapiens
Source: Enrichr library LINCS L1000 Chem Pert Consensus Sigs
Set type: genes differentially expressed after treatment with a drug or compound
Resource: https://maayanlab.cloud/sigcom-lincs/#/Download

Up-regulated or higher (245):
ENO2, ITGAM, CDH3, UGT2B17, B4GALT3, NGRN, RBP1, DSC1, CEACAM5, CRISP3, ALDH3B2, CRYBG1, FCGBP, TATDN2, PCDH9, PLXNA1, ADO, FGFBP1, BACE2, CX3CR1, COG7, TIGAR, CD93, S100A9, IGSF3,
FABP7, NVL, MGP, ICAM1, EFS, TYRP1, SEMA5A, ARHGAP44, SOX10, HLA-DQA1, NSUN5, CDK14, NRIP1, CSTA, AREG, CD200, TIMP4, AEBP1, SERPINB2, NRN1, RBM34, GAL, IGFBP5, CITED1, MXRA5,
DCT, RRBP1, GALNT3, SLPI, HMGCS1, PTTG1IP, HPGD, IGF2BP3, IDH1, KLHL9, HAS2, SCGB2A2, BCL11B, INHBB, LRRN3, CEACAM6, ARHGEF6, THBD, PARP2, F12, CXCL8, GNAS, CDH1, FABP5, KRT14,
S100A8, GABRE, COL1A2, STK39, HP, COL9A2, TAGLN, PTPRZ1, CNN1, LTF, TNC, PLBD1, DGCR2, PODXL, TUBB2B, GGCT, CXADR, UAP1, MX1, ASS1, ADCY1, DBF4, CYP4B1, METTL17, CST6,
GAP43, NETO2, NUP50, SELPLG, EIF1AY, MFAP4, BCHE, NKX2-2, CSPG4, IDH3A, CHI3L1, COL6A1, IQCE, PLCB4, AUTS2, S100A12, PIP, HEBP2, ALOX5, LSM5, TTC3, MUC4, TREM1, TRAPPC3, KIF20A,
RB1, ARL4A, SAMM50, ACTA2, PDGFA, KRT1, EGFL6, BLM, TMX4, RET, PHLDA1, ZIC1, ADIPOQ, FADD, TMEM45A, AURKB, ANGPT1, PRL, INAVA, BCAS3, TASP1, S100A11, FCGR2B, OPN3, TM7SF2,
PTGER4, RUBCNL, DLG5, DBI, MAB21L2, COL6A3, POLR3G, MAGED1, PCNA, AVL9, RALGDS, KRT15, NUP62, CETN3, RGS4, ODAM, KRT10, JAG1, FLG, UBE3A, CCNB1IP1, EMP2, C1R, DDX3Y, SLC5A6,
PLA2G2A, XYLT1, DMD, FGG, CKAP4, NBPF10, HLA-DMA, DSG1, FBXO11, PKIA, ALOX5AP, VPS28, POSTN, LMO3, SRPX, S100A7, CDK1, TMEM255A, IGFBP6, PCOLCE2, FBXO28, IFT57, TRIM29, LEF1, MORC2,
PFKP, MLPH, PKM, GSPT2, RPS4Y1, SLC25A46, NCOA2, IKZF1, EFNB2, SEC23B, SPRY4, MCM5, G0S2, PPP4R1, CLTB, SETBP1, JARID2, PMEL, CDH6, SOX11, CLDN8, FLRT3, TKTL1, NOP56, OXTR,
IL1RAP, FMOD, EPN2, PI3, KDM5D, TBC1D31, PSMD2, WDR26, GINS1, MYH11, TFPI2, ACTG2, SRD5A1, RGS16, PPL, DEGS1, SPINK5, RNASE6, NOTCH3, CIB1

Down-regulated or lower (243):
ABCC5, ABLIM1, ACAA2, ACTA1, ACVR1, ADAMDEC1, ADIRF, AGPS, AKR1C1, AKR1C3, AKR7A3, ALDH1A1, ANO3, ANXA5, ARPP19, ARPP21, ATP2A1, ATP6V1C1, AXL, BEX1, BICC1, BMP6, CA11, CALCRL, CAMKK2,
CANX, CAVIN2, CCN2, CCNG2, CD164, CD38, CD40, CD52, CDKN1C, CDKN2AIP, CERS2, CHN2, CILP, CKM, CLDN10, CLU, CPB1, CPM, CPS1, CRK, CRLF1, CRYAB, CST3, CTNND1, CXCL12,
CXCL9, CYBA, CYBRD1, DAAM2, DAB2, DDIT4, DIXDC1, DLK1, DNAJC12, DNAJC6, DRAM1, ECI2, EDEM1, EFHD1, EIF5A, EMCN, EMX2, ENO3, ENPP2, EPHX1, ETNPPL, FBN1, FGFR3, FHL1, FKBP14,
FNDC3B, FTL, GABRP, GASK1B, GATM, GCLC, GLRX3, GLUD2, GNAI1, GNS, GOT2, GPR37, GRIA2, GSTA1, GSTM3, GSTO1, HERPUD1, HHEX, HNMT, HOXB2, HSD11B1, ID4, IDO1, IFI44L, IFRD2,
IGFBP2, IL15, IL18, IL1R1, IPO13, IRF6, ISG20, ITFG1, ITGA6, KCNE4, KLF6, KLHL41, KRT7, KRT81, LAP3, LEPROT, LIMS1, LMO2, LYZ, MAGT1, MAP7, MB, MCTP1, MMP7, MPO,
MS4A1, MT1F, MT1H, MT1HL1, MT2A, MYBPC1, MYH2, MYL1, MYL2, MYOT, MYRF, NNMT, NPR3, NPY1R, NQO1, NR1H3, NTRK2, NUPR1, OPTN, PALM, PCSK1, PDE4D, PDGFD, PDK4, PEG10,
PEG3, PIK3IP1, PKP4, PLCL1, PLPP3, PLXNB1, PMP22, PPM1H, PPP1R3C, PRDX1, PRDX3, PRKACB, PSAP, PSTPIP2, PTGIS, PTK2, PTP4A1, PTPRM, PXDC1, QDPR, QPCT, RAB1A, RAB40B, RGS2, RHOB,
RIPOR2, RNASE1, RSL24D1, RTN2, S100P, SAP30, SAT1, SDC2, SELENOP, SEMA3B, SERPINA1, SERPINA5, SERPINE2, SFRP4, SGCE, SGK1, SIAH2, SIK1, SLC1A4, SLC30A1, SLC35E3, SLC44A4, SLC75A1, SLC7A11, SMAD4,
SNAP23, SORBS2, SPART, SPON1, SRC, SSBP2, SST, STK26, STK32B, STOM, STX3, STXBP2, SULT1C2, SWAP70, TBX3, TCEA2, TCEAL9, TESC, TEX10, TLR4, TM2D1, TM4SF1, TM9SF3, TMEM14A, TMEM14B,
TMEM176B, TMT1A, TNNC1, TNNI2, TNNT1, TOR4A, TPBG, TPD52, TPD52L1, TPM4, TRAM1, TXNIP, TYMP, UBE2H, UFM1, VDAC1, VNN1, ZNF586

Gene set: Veratridine
